Organism: Homo sapiens
Source: Harmonizome dataset LINCS L1000 CMAP CRISPR Knockout Consensus Signatures
Set type: gene perturbation
Association: gene-gene associations by differential expression of gene A following perturbation of gene B
Measurement: gene expression by L1000 assay

Increased expression (250):
AMDHD2, IFI27, GAPDH, IFIT1, GNAS, KLF6, EPCAM, INHBA, RBM34, ATF3, SAT1, SCGB2A1, TACSTD2, THBS2, CCNA2, MX1, CDH1, XIC, C3, CCN2, TM9SF3, SERPINA1, CXCL14, RCAN1, PLIN2,
IFI6, S100A10, RGS4, TSPAN1, HTRA1, EMP1, EDN1, CLDN3, SGK1, H2AC6, ZNF91, CXCL8, TSPAN8, NSA2, ADD3, CEMIP, ZDHHC6, HSPA1A, RGS10, SCGB2A2, GADD45A, ISG20, PLK2, MAP7, F2RL1,
IFI44, SCG5, PLAAT3, STK17A, PLAAT4, PPA1, SERPINA5, PMAIP1, DKK1, PPP1R15A, MUC5B, MEN1, CD9, RRAGC, ADM, RFTN1, GPRC5A, EVI2A, SCGB1D2, GSTO1, TFPI2, PEG3, LPXN, IFI44L, PDE4DIP,
TCL1A, CNTN1, CXCL2, PHF11, MFAP5, SLPI, HOXB6, ZMAT3, ID3, ABLIM1, LEF1, QPCT, EGR1, HMGCS2, HMOX1, HIGD1A, SWAP70, MCL1, UBE2L6, TMEM176B, THBS4, AREG, ERGIC2, KLF4, C3orf52,
IFIT3, SLC1A1, TGIF1, CLDN8, ATP6V1H, PALLD, GATA6, SNHG32, RGCC, PLSCR1, PITX3, NEAT1, H1-2, GADD45B, BAMBI, NT5E, MAFF, LAMP5, TNFRSF12A, SPINK1, CRYAB, GPNMB, TRIM22, CLIC5, MAP1LC3B,
SP100, ARHGEF3, SLC2A3, SLC12A8, TSC22D1, DDIT3, MT1M, NPM1, GRIA2, CDKN1A, EIF2S3, NEU1, DKK3, HSPH1, IER5, MYOF, BAALC, KRT7, TIMM9, PTP4A1, HEY1, RTCA, SOX9, ABCA8, IRF7,
RELB, DNAJB9, DSP, PLAUR, GEM, TFRC, TUBB2A, ISG15, EGR3, SUGCT, GDI2, LUM, SLC2A10, GPX7, SH3BGR, SH3GLB1, RPL14, CAST, AOC1, NEDD9, LGALS3, COX4I1, GLO1, ZNF277, LGALS4,
SP110, KLHL24, ANTXR1, GTF2B, SFRP4, TAF9, ID4, SCNN1A, THBS1, NEBL, CCNH, H2BC5, FABP7, CLDN7, OPTN, TMEM176A, SRPX2, GOT1, AGPS, KCNF1, SNAI2, IL1R1, EIF3H, ATP6V1F, KIN,
PSMG2, IL6, SPATS2L, PDLIM3, RPL26L1, FOS, RAB9A, FGF13, JUN, NT5C3A, BCAS4, PLA2G2A, CEL, PPFIBP1, MXRA5, RETREG1, MET, MARCHF5, CFAP298, BCAS1, SPON1, WIF1, DIPK1A, TMEM243, MVP,
POLR2D, GALNT3, IL20RA, BUD31, FMOD, RALA, ENC1, ATP5F1C, ABHD11, CXADR, NFATC3, RND3, GDF15, CLDN4, CDK7, SNAP25, SMYD2, MYL12B, SHTN1, SLC26A3, TTC1, GGPS1, HSBP1, MRPL19, CIAO2B

Decreased expression (250):
KDM5D, EIF1AY, AKR7A2, DNMT3A, RPS4Y1, S100A9, S100A8, DDX3Y, CD40, CFD, SLC6A8, DPYD, DCXR, NIBAN1, SYNGR3, PRPF8, ELANE, TMSB15A, PBX1, SYNM, CAV1, USP7, FADS1, KAT2B, TNFAIP2,
RXRA, CSGALNACT1, CDKN2C, TMEM45A, PUF60, NETO2, PRKCA, CLU, AZU1, RNASE2, NES, LYZ, SLC37A4, OLFM1, LGALS13, CROCCP2, PPP1R3C, ACAT2, FASN, HLA-DQA1, PIR, FCGR3B, NCAPD3, AKR7A3, CNOT4,
LAPTM4B, KANK2, LGALS1, COL4A5, KIF18B, BST2, CERK, PRDX2, KCNK3, SNCA, LUC7L3, MAGEA3, KCNN2, ABCC1, NTS, CXCL9, LRRC47, TNS1, TECR, PPL, SEMA4C, GATA2, CSF2RB, TIMM22, KIF1B,
KRT13, NXN, NACC2, TGFB1, KCNMB1, TFPI, CDC25B, FGL2, MMP12, TMX4, MYO5C, SREBF1, ZMIZ1, SLC38A10, KIF20A, BASP1, SRGN, GIMAP4, CLGN, CBX7, G6PD, PRF1, ACKR3, USP48, FAM13A,
MNDA, RERE, S100A12, CASP10, VKORC1, NHERF1, NEFH, OGFOD3, FLOT2, BCHE, TRIM14, PKD2, ESPL1, AHNAK2, E2F8, SALL2, DNAAF5, GZMH, CALML3, LTBP2, SLC35E2B, IRAK3, TP63, ACOT7, ARAP3,
COL4A6, PGD, DAG1, MS4A6A, KIF14, SIDT2, KIAA0930, CPE, PRTN3, MYB, ALDH2, HMGB3, PRKDC, TSPYL5, SCRIB, PDE2A, PMP22, USP9Y, IGFBP1, AGPAT5, FOXM1, HMGN5, CCL5, CAV2, MS4A4A,
SDF4, MYH11, ZZEF1, NUSAP1, SMTN, JADE1, DGKZ, GIMAP6, LARS1, SLC2A4RG, SVIL, MARCHF8, CXCL6, TK1, CCNF, FLT1, KAZN, FCER1G, MDFIC, RASIP1, SEMA3F, ACACA, P4HB, GCHFR, NAA40,
TMPRSS11D, PRKAR2B, TBL1X, MYBL1, GTF3C1, MMRN1, CD93, HMGB1, ARHGEF40, ENO2, UNC119B, HNRNPUL1, PAFAH1B1, FGFR1, GTSE1, KYNU, FXYD6, SERPINB3, CDC42BPB, CBX5, HPGD, PLCB3, FAM193A, SERPINB4, DLGAP5,
ISYNA1, HGSNAT, PCGF2, PER3, CLC, RAPSN, ITGAM, BCKDHA, BMX, AURKB, FGR, CENPX, UBE4B, MCM5, CHN1, TMEM158, TES, KLK12, SEC16A, EMP3, SPAG5, PLAGL1, HIPK1, TNFAIP8, CCR2,
SLC25A11, ADGRL2, CPQ, MCTP2, RABEP2, CDCA4, ACO1, DCHS1, KIAA0232, DLG5, UBR4, GPAA1, RNASE1, HDAC4, EHD2, KIF15, ANP32A, GZMA, KDM3B, ERBB2, FANCL, ICMT, MYBL2, RPS6KA2, OLFM4

Gene list: SIPA1L1
signal-induced proliferation-associated 1 like 1.  (NCBI Entrez Gene Database, 26037)
Link: https://ncbi.nlm.nih.gov/gene/26037
